Gene set: cloperastine-3710
Species: Homo sapiens
Database: Harmonizome dataset CMAP Signatures of Differentially Expressed Genes for Small Molecules
Set type: small molecule perturbation
Association: gene-small molecule associations by differential expression of gene following small molecule perturbation
Measurement: gene expression by microarray

Increased expression (99):
A4GALT, ACAN, ACE, ALK, ARNT2, ART1, ATG10, AVPR1B, BAIAP3, BEGAIN, BMP7, C1S, CAPN9, CASP4, CCL19, CCNG2, CCNP, CD86, CHAC1, CLDN1, CNTFR, COL1A1, COPE, CPZ, CSN2,
CYP2D6, DAPK1, DDIT3, DKFZP434C153, EDN3, EDRF1, ENG, ERG, EVX1, F2, FBXO4, FCGR2C, GIMAP6, GNAO1, GNB3, GPR15, HERPUD1, HGF, IGFBP7, IL6, INO80D, IRAK3, IRF8, ITIH3, KCNAB1,
KCNJ2, KCNK2, KLF3, KLHL18, LGALS14, LGR5, LMNA, MATN1, MEF2D, MFAP3L, MLXIPL, MPPE1, MPZ, MVD, N4BP2L2-IT2, NKAIN1, NLRP3, OR10J1, PAX4, PCOTH, PF4, PLA2G5, PLAC4, PSG1, PSG4,
PTPRC, PURA, RAB6B, RCE1, RNF39, RPL18, RRP12, SDF2L1, SIGLEC8, SLC7A8, SOCS7, STC2, SYT2, TAOK2, TCF20, TCP10L, TMEM50B, TRAV8-3, TRIB3, TRIL, VCX2, WDR1, WDR59, ZIC3

Decreased expression (100):
- H2AC14 (H2A clustered histone 14)
- MTERF4 (mitochondrial transcription termination factor 4)
- HAS2 (hyaluronan synthase 2)
- NABP2 (nucleic acid binding protein 2)
- NOL6 (nucleolar protein 6)
- ENTPD5 (ectonucleoside triphosphate diphosphohydrolase 5)
- TCEAL1 (transcription elongation factor A like 1)
- GLT8D2 (glycosyltransferase 8 domain containing 2)
- ERCC3 (ERCC excision repair 3, TFIIH core complex helicase subunit)
- NOTCH1 (notch receptor 1)
- RRN3 (RNA polymerase I transcription factor RRN3)
- CENPS (centromere protein S)
- ZNF286A (zinc finger protein 286A)
- PARP16 (poly(ADP-ribose) polymerase family member 16)
- ABCA7 (ATP binding cassette subfamily A member 7)
- INTS13 (integrator complex subunit 13)
- B3GNT2 (UDP-GlcNAc:betaGal beta-1,3-N-acetylglucosaminyltransferase 2)
- PCOLCE (procollagen C-endopeptidase enhancer)
- ACTL6A (actin like 6A)
- BTBD8 (BTB domain containing 8)
- C9orf40 (chromosome 9 open reading frame 40)
- SCRN3 (secernin 3)
- CRY2 (cryptochrome circadian regulator 2)
- SEC14L2 (SEC14 like lipid binding 2)
- CLUHP3 (CLUH pseudogene 3)
- SYNE3 (spectrin repeat containing nuclear envelope family member 3)
- STK25 (serine/threonine kinase 25)
- PARP3 (poly(ADP-ribose) polymerase family member 3)
- MAGEH1 (MAGE family member H1)
- C1orf159 (chromosome 1 open reading frame 159)
- LYPD1 (LY6/PLAUR domain containing 1)
- HOXC5 (homeobox C5)
- TRMU (tRNA mitochondrial 2-thiouridylase)
- EPHX2 (epoxide hydrolase 2)
- USP27X (ubiquitin specific peptidase 27 X-linked)
- GUCY1A1 (guanylate cyclase 1 soluble subunit alpha 1)
- RTL10 (retrotransposon Gag like 10)
- SLC31A1 (solute carrier family 31 member 1)
- FANCF (FA complementation group F)
- CUZD1 (CUB and zona pellucida like domains 1)
- CLPX (caseinolytic mitochondrial matrix peptidase chaperone subunit X)
- QTRT1 (queuine tRNA-ribosyltransferase catalytic subunit 1)
- FAM50B (family with sequence similarity 50 member B)
- SECISBP2 (SECIS binding protein 2)
- KIF16B (kinesin family member 16B)
- GTF2F2 (general transcription factor IIF subunit 2)
- CCZ1B (CCZ1B vacuolar protein trafficking and biogenesis associated)
- IL33 (interleukin 33)
- SNX5 (sorting nexin 5)
- TMEM209 (transmembrane protein 209)
- REV1 (REV1 DNA directed polymerase)
- ISOC1 (isochorismatase domain containing 1)
- F8 (coagulation factor VIII)
- MXD3 (MAX dimerization protein 3)
- LBR (lamin B receptor)
- MBTD1 (mbt domain containing 1)
- NIPSNAP2 (nipsnap homolog 2)
- ZNF573 (zinc finger protein 573)
- NHLRC2 (NHL repeat containing 2)
- POLR3D (RNA polymerase III subunit D)
- MTG1 (mitochondrial ribosome associated GTPase 1)
- ACYP1 (acylphosphatase 1)
- ANP32A-IT1 (ANP32A intronic transcript 1)
- HSPA1A (heat shock protein family A (Hsp70) member 1A)
- CYP27A1 (cytochrome P450 family 27 subfamily A member 1)
- RARS1 (arginyl-tRNA synthetase 1)
- SELENOP (selenoprotein P)
- EHHADH (enoyl-CoA hydratase and 3-hydroxyacyl CoA dehydrogenase)
- AHCTF1 (AT-hook containing transcription factor 1)
- GPR4 (G protein-coupled receptor 4)
- F2R (coagulation factor II thrombin receptor)
- TRIM66 (tripartite motif containing 66)
- KPTN (kaptin, actin binding protein)
- TTF2 (transcription termination factor 2)
- IREB2 (iron responsive element binding protein 2)
- RRS1 (regulator of ribosome synthesis 1)
- TRMT2A (tRNA methyltransferase 2A)
- NUP42 (nucleoporin 42)
- HOXB5 (homeobox B5)
- SREK1IP1 (SREK1 interacting protein 1)
- PROS1 (protein S)
- GRPR (gastrin releasing peptide receptor)
- PER3 (period circadian regulator 3)
- DNAAF2 (dynein axonemal assembly factor 2)
- PPWD1 (peptidylprolyl isomerase domain and WD repeat containing 1)
- ZNF562 (zinc finger protein 562)
- FBXL4 (F-box and leucine rich repeat protein 4)
- CMKLR2 (chemerin chemokine-like receptor 2)
- PLEKHO1 (pleckstrin homology domain containing O1)
- MAD1L1 (mitotic arrest deficient 1 like 1)
- MTMR6 (myotubularin related protein 6)
- PLEKHB1 (pleckstrin homology domain containing B1)
- MANEA (mannosidase endo-alpha)
- SLITRK5 (SLIT and NTRK like family member 5)
- H4C3 (H4 clustered histone 3)
- FAM86C1P (family with sequence similarity 86 member C1, pseudogene)
- TUBGCP5 (tubulin gamma complex component 5)
- FBXL15 (F-box and leucine rich repeat protein 15)
- CORO2A (coronin 2A)
- SCAI (suppressor of cancer cell invasion)
